# etamsylate

Organism: Homo sapiens
Source: Harmonizome dataset LINCS L1000 CMAP Chemical Perturbation Consensus Signatures
Set type: small molecule perturbation
Association: gene-small molecule associations by differential expression of gene following small molecule perturbation
Measurement: gene expression by L1000 assay

Increased expression (1):
NFKBIB

Decreased expression (2):
DNAJA3, UBE2I
